EI-231
Homo sapiens, Enrichr library LINCS L1000 Chem Pert Consensus Sigs

Set type: genes differentially expressed after treatment with a drug or compound
Resource: https://maayanlab.cloud/sigcom-lincs/#/Download

Up-regulated or higher (245):
ABAT, ABCB6, ACACA, ACTN1, ADGRL1, ADO, AFP, AGR2, AGT, AHSG, AKR1C3, ALB, ALDH1A1, AMBP, ANKRD10, ANKRD17, ANXA4, APLP1, APOA1, APOA2, APOB, APOH, ASCL1, ASRGL1, ATP7B,
BBS1, BECN1, BEX4, BID, BSG, BSPRY, C3, CA12, CA2, CASP10, CCDC86, CCL11, CCL20, CCNL2, CD1A, CD1C, CD1E, CD52, CDC20, CDC34, CDCA4, CFB, CHD7, CHI3L1, CHKA,
CHP1, CHRNA1, CHST2, CILP, CKB, CLEC16A, COG2, COL4A5, COL4A6, CPS1, CPSF1, CPVL, CYBA, CYCS, DAPK1, DCP1A, DHCR7, DHRS2, DLK1, DTX4, EGR2, ELP5, EML3, ENC1, EXOSC4,
FAM117A, FAM216A, FARP1, FASTKD1, FASTKD5, FBXL12, FCER1A, FGA, FGB, FGFR3, FGG, FGL1, FKBP10, FLNB, FUCA1, GAL, GANAB, GATA3, GEMIN4, GLB1L2, GLOD4, GNA15, GPHN, GREB1, GRIA2,
GSDME, HACD1, HHEX, HOOK2, HP, HS2ST1, HSPA8, ICMT, IDH2, IFI30, IGSF1, IL32, IQGAP2, IRS2, ITGB2, ITIH2, KCND3, KLK10, KLK11, KLK5, KLK6, KLK7, KRT23, LCN2, LGALS1,
LGALS2, LMNB2, LTF, LYZ, MAGEB2, MAP7, MCCC2, MEN1, METRN, MFN2, MIPEP, MLXIP, MRPS16, MUC16, MXRA5, MYB, MYCL, MYO5C, MYRF, NAXD, NBPF10, NCAM1, NCAN, NEO1, NSMF,
NXN, OBSL1, OLA1, P4HTM, PAQR4, PCNT, PCP4, PCSK6, PDE8B, PDLIM3, PDZK1, PDZK1IP1, PEG3, PGC, PILRB, PLXNA3, PLXNB1, POLR2L, PPIF, PPP1R13B, PREB, PRKCH, PROM1, PRPF4, PRR7,
PRUNE1, PTBP3, QPCT, RAB20, RAD23B, RAD9A, RBM15B, RBP1, REC8, REG1A, REG3A, RGS2, RUFY3, SATB2, SCG5, SCLY, SDC2, SERPINA1, SERPINA3, SIAH2, SIDT2, SIK1, SINHCAF, SKP2, SLC11A2,
SLC16A1, SLC16A6, SLC1A3, SLC25A15, SMAD1, SMARCD3, SOSTDC1, SOX9, SPINK2, SPON1, SPRY1, SQLE, SRC, SS18L2, SST, STARD13, TARP, TBC1D12, TBC1D31, TBC1D9B, TESMIN, TF, TFF1, TFF3, TGM2,
THAP12, TIMM9, TM4SF4, TMEM231, TMEM259, TNFAIP3, TOX3, TPD52, TPPP3, TTC39A, TTN, TUBG1, TXNIP, UBAC1, UCP2, UTP3, YBX3, ZDHHC11, ZFP36L2, ZNF318

Down-regulated or lower (247):
ABCG1, ABI1, ACTL6A, ADGRF5, ADGRG2, ADGRG6, ADIRF, AHNAK2, ALCAM, AMIGO2, ANK2, ANXA1, ANXA3, AOPEP, AQP3, ARHGEF2, ARHGEF6, ASNS, ASPH, ATF4, ATP2B4, AUTS2, AXL, BANK1, BDH2,
BDNF, BMP7, BNIP3L, BTG1, C1QB, C7, CACYBP, CALML3, CASP4, CAV1, CAV2, CAVIN3, CBR3, CCNG2, CD55, CD9, CD96, CDH19, CDK14, CEACAM6, CEMIP, CHAC1, CITED2, CLIC5, CLU,
CNIH4, COMT, COTL1, CRISP3, CRISPLD2, CSRP2, CSTA, CTH, CXCL12, CXCL14, CYP4B1, CYP4F3, DCAF6, DDIT3, DDIT4, DDT, DKK1, DKK3, DNAJB1, DNAJB6, DST, ECM1, EDNRB, EFEMP1, EHD3,
EMP1, EPS8, FAM13B, FBN2, FCN3, FGF13, FGF2, FGFR1, FLRT3, FOXO4, FSTL1, FXR1, FYB1, GADD45B, GBP2, GGH, GNE, GNG11, GPM6A, GPNMB, GPRC5A, GRAMD2B, GRB7, GTPBP8, GULP1,
HGF, HMOX1, HOXB7, HPGD, HSPA1A, HSPB8, HTRA1, ID1, ID3, IER2, IFI16, IFI27, IFI44L, IFIT1, IFRD1, IL33R, INHBE, JAG1, JPT1, KAT2B, KCNN4, KRT13, KRT15, LARP6, LGR4,
LHFPL6, LMO4, LPAR1, LXN, LY96, MATN2, MCL1, MECOM, MET, MGLL, MMP1, MMUT, MNAT1, MT1X, MX1, MXRA8, NAV2, NCOA2, NDRG1, NEK7, NELL1, NETO2, NMI, NMRK1, NPTX1,
NRIP3, NRN1, NUPR1, OAS1, OGA, OLFML3, PAPSS2, PCOLCE2, PDCD10, PFDN4, PHLDA1, PIK3CD, PIN1, PKIA, PLA2G4A, PLAT, PLCB4, PLEKHA5, PLS3, PMEPA1, PNRC1, PPP1R15A, PPP2R3C, PTBP2, PTGDS,
PTH2R, PTHLH, PTPRZ1, RAD51AP1, RB1CC1, RBM34, RGS1, RND3, RNF167, RPS4Y1, RRS1, RSAD2, S100A11, S100A2, SCNN1A, SCPEP1, SDCBP, SEMA3C, SGCE, SH3BGRL3, SHCBP1, SLC16A4, SLC35A5, SLC7A5, SLIT2,
SMARCA2, SMS, SMURF2, SNAP25, SNRPD3, SOAT1, SORL1, SP100, SPIB, SPOCK1, SPP1, SQSTM1, SRPX, ST13, STK17A, STOM, SV2C, SWAP70, TAC1, TACSTD2, TBL1XR1, TCEA1, TEK, TES, THBD,
TMEM47, TMEM50A, TMEM87A, TNFRSF1A, TNFSF10, TOB1, TOX, TPBG, TRIOBP, TSC22D3, TUBB2B, UAP1, UFC1, UPP1, USP6NL, VPS28, WIF1, YPEL5, ZC2HC1A, ZFAND6, ZIC1, ZMYND8
